# MYOD1 MUT MOUSE GSE6487 CREEDSID GENE 1178 UP

Organism: Mus musculus (genes given as human orthologs)
Source: ChEA3 benchmark signatures
Content: genes that go up after a single transcription factor is knocked out, knocked down or overexpressed (GEO study)

Genes (229):
PGLS RPS21 RNH1 S100A6 SNX17 RPL13A DRAM1 EIF3G RPS13 RPL8 TUBA1C LGALS3 CNDP2 UBA52 GSTO1 TMBIM6 PEBP1 FAU EIF3F TPI1 H2AX CCL2 CCL7 SCAND1 RPS11
LOXL1 FKBP8 NME2 RACK1 GPS1 FEZ1 SOD2 EIF3C PLP2 CLIC1 RPL19 RPS27L ODC1 TIMM13 STMN1 NDUFB7 AHNAK2 EIF3D UCK2 SEC61G PSMB5 HADH GREM2 ATP5MC3 S1PR3
NAA38 SLC39A1 MTX1 DPT APRT RPS9 HEXA GCSH RPL23A COL6A2 EMILIN2 RPL27A S100A4 ETFB ATP5MF PRMT5 IFITM2 PPIA COX6B1 PPP1CA BEX3 INTS5 MMP3 RPL38 NDUFB11
ATP5F1C STEAP1 CRTAP TKT COX5A ATP5MK TIMP1 EIF1 GNB2 DAP AP1M1 HINT1 GLRX OAZ1 PSMB2 GSTP1 SNRNP27 RPLP1 LAMTOR1 TNC NDUFS8 PHB2 RPL32 TMEM176B RPL36A
LMNA RPL11 SCAP NEDD8 ARHGDIB LRRC59 RPL36 RPL34 NENF CSF1 IL33R CCK BANF1 CNIH1 DCN SHISA5 CXCL12 EIF3K EIF6 CKS1B ANXA2 KARS1 MT1A CSRP2 SNRPD2
POLR2M CDK4 RPSA NDUFB10 ESD EIF3I TWIST2 LSM4 PDGFRB CTSL RUVBL2 RPL35 CRABP1 PLK2 UQCRH TK1 DDX39A RPL27 ANXA3 JUN CD99 SERPINF1 CCT5 NOP10 APEX1
RPL37A SLC3A2 UQCC2 ALYREF VPS28 CSNK2B AP2M1 NDUFS7 LDHA ITM2C RPL14 TXNDC5 COX8A PDPN TOMM6 DDB1 ANP32B COL6A1 ANAPC5 NSFL1C SRM RPS17 EFTUD2 SOCS5 RPS8
TMEM98 AHCY TRIM28 NDUFC1 THY1 PTPN9 GNG5 LAPTM4B RPL7A PPP2R1A PRMT1 RPL28 REEP5 RPL39L ATP5F1D RPS10 ATP5F1E GCHFR SLC25A5 ELOF1 PPM1G IFITM3 LOXL3 MMP10 TM4SF1
ALOX5AP COX4I1 COX5B HSPE1 MRPL12 PSAT1 SAA3P ASS1 RPS5 WDR83OS RPL10A PRDX2 SNAP47 COX6A1 GALK1 VDAC2 FAT1 ZNHIT1 NFIX ARHGDIA PSMB6 SMYD2 NDUFB8 CLPTM1L GTF3C5
RPL18A NHP2 CYB5A EIF3B
